# ST-208960

Organism: Homo sapiens
Source: Enrichr library LINCS L1000 Chem Pert Consensus Sigs
Set type: genes differentially expressed after treatment with a drug or compound
Resource: https://maayanlab.cloud/sigcom-lincs/#/Download

Up-regulated or higher (246):
PRKCH, S100A7, CDC45, IQGAP2, PAH, HBZ, VSNL1, FCGBP, DCT, TSPAN12, COPS4, CEACAM5, SMAD2, SEC63, COL4A3, KLK8, RNASE6, FZD5, SLPI, BCL2, CALB1, BGN, FOLR1, MKKS, SRPRB,
STOM, HBEGF, CHST2, TM4SF5, MLF1, CPQ, CDHR1, NOP56, RGS1, CPE, F2RL1, SLC4A4, MSMO1, CD44, CREB3L2, GCH1, ODC1, PTDSS1, CHI3L1, F5, DZIP1, FAM107A, EEF1D, RGCC, ENTPD6,
SOBP, CEACAM7, PCK1, SPOCK2, CDH16, AFP, CDH6, TCF21, FXYD6, RBM34, KCNH2, TFRC, RPS4Y1, ST8SIA1, KCNN3, UBE2C, ZNHIT1, DCXR, SPINT2, LTF, AKT3, MPZL2, AK4, ACO1, EIF5A,
ICAM2, PTGER4, SRGN, CETN2, AREG, HSD17B12, FAM162A, KCNJ16, CDH2, CD34, CD200, PSMF1, PUF60, FIS1, MTERF3, ANKRD6, COBLL1, HLA-DMB, SPARC, APOM, DBF4, ADGRL4, TMEM45A, HSD11B2, LXN,
XCL1, CX3CL1, PLOD2, PBLD, HMGB2, PEG3, VDAC2, PLN, PTP4A3, RFC2, NCALD, WWTR1, CYFIP2, TMEM243, SQLE, PCP4, RAC2, SRD5A1, EMX2, STON1, CYP4F3, TIMM9, TCEAL2, POSTN, CORO1A,
CNN1, AOC1, TM4SF1, RUBCNL, CTPS1, MSH6, REEP1, ID4, HP, PROM1, PRKCQ, ZFPM2, HEY1, ATP11B, EPCAM, MGP, MANSC1, CHMP4A, GINS1, MRPL23, NT5E, RGS10, CP, PECR, IGFBP5,
UBE2J1, IFT57, JMJD6, USP22, CD27, ANO1, CSGALNACT1, MFF, SCRG1, CHODL, PCNA, NXT1, TLK1, RAB29, GHR, LSM2, PPP1R16B, PDIA5, PTPRN2, ELOVL6, SLC26A3, RRBP1, COPS3, QPCT, MYB,
TNS1, PER2, SLC3A1, NCAM1, LPAR6, FBLN5, AKR1B10, SCN3A, WT1, EPHB2, ALDH1A2, RGS4, GPX3, CRYL1, COL1A2, MYH10, MEIS2, CA12, PLSCR4, GUCY1A1, TEK, FOXG1, NFASC, GPX2, ARMCX2,
CDH1, GEM, DLK1, GYPC, ATP2A3, TRIB2, HOPX, ITGB1BP1, PCYOX1, FAM171A1, HHEX, TGM2, NME4, CDC42EP3, HACD3, FABP1, FCHSD2, CREB1, RFK, SGCE, NRIP3, RAB4A, ACTG2, VPS28, RPL36AL,
GPR18, CEACAM1, TCIM, GAL, MTDH, TESC, SFRP1, CDS2, OLFM4, ALOX5AP, DIO1, POU2AF1, CLDN10, SCD5, BCHE, TFPI2, LRBA, FILIP1L, FXYD5, PTTG1, FERMT1

Down-regulated or lower (243):
ACOT9, ACTA1, ACTN4, ADAM8, ADGRE2, AGR2, AHCYL1, ALDOA, AMOTL2, ANGPT1, ANXA5, APOD, AQP9, ARF3, ARHGAP12, ARHGAP29, ARPP19, ASNS, ATF3, ATP1A2, ATP8B4, AZU1, BACH1, BASP1, BCAT1,
BID, BIK, BIN1, BTG1, BZW2, C5AR1, CA11, CAMKK2, CAPN2, CASP8, CAST, CBR1, CCNG2, CCR1, CD36, CD63, CEBPB, CFD, CFP, CHAC1, CKM, CLCN4, CNPY3, COL11A1, COL5A2,
COMP, CRK, CST3, CTH, CTNNA1, CXCL14, CXCL5, CXCL8, DDIT4, DMXL2, DNAJA3, DNAJB2, DRAM1, E2F2, EEF1A2, ELANE, ENDOD1, ENO3, ENPP2, EPHA3, ERBIN, F13A1, F3, FADS2, FAM110B,
FCGR3B, FSTL1, FZD2, GAD1, GAS1, GLUL, GPR137B, GPRC5A, GRN, GTPBP2, HCFC1R1, HLA-B, HLA-DQA1, HLA-F, HMOX1, HOMER3, HSD11B1, HSP90AB1, HSPA6, ICAM1, IFI27, IFI30, IFI6, IFIT1, IFIT3,
IFITM1, IFITM2, IFITM3, IGFBP6, IKZF1, IRF9, IRS2, IRX5, ISG15, KIAA0753, KLHL41, KRAS, KRT17, KRT18, KRT5, KRT8, KRT81, L1CAM, LGALS3, LITAF, LPCAT4, LY6E, LYST, MAFB, MAGEA1,
MAP7, MAPKAPK5, MB, MBOAT7, MCOLN1, MKNK1, MT1E, MT1M, MX1, MYBPC1, MYH2, MYL1, MYL2, MYOT, MYRF, NAT1, NCF2, NECTIN2, NELL2, NFE2L1, NFIL3, NLGN4X, NVL, NXN, OAS3,
OLFML2A, OSR2, PACSIN2, PAFAH1B1, PAK1, PCGF3, PCOLCE, PDLIM1, PIK3R1, PKM, PLAU, PLIN3, PLXNB2, PMP22, PPBP, PPL, PPM1H, PSAP, PSAT1, PSMB9, PTER, PTN, QKI, QSOX1, RAB9A,
RAP1GAP2, RECQL, RIPOR2, RNF10, RTN2, RTN4, RYR1, S100A10, S100A11, S100P, SCGB2A2, SECTM1, SELENOP, SEMA3C, SERPING1, SERPINH1, SFTPA2, SFTPC, SHC1, SHMT2, SLC1A3, SLC75A1, SLC7A11, SMPDL3A, SMPX,
SNX10, SNX7, SPINK1, SPON2, SPRED2, SRC, SRGAP2, STAT6, STC2, STK26, SUPV3L1, SV2B, SYBU, SYNGR3, SYT1, TAGLN, TBC1D9, TBX3, TENT5A, TLR4, TMOD3, TNFAIP2, TNNC1, TNNC2, TNNI1,
TNNI2, TNNT1, TNNT3, TOX3, TPBG, TPM3, TPP1, TRIP10, TSKU, TTN, VASP, VDAC1, VPS72, WIF1, WNT5A, YBX3, ZEB2, ZNF12
